Set: CENPB
Organism: Homo sapiens
Source: Harmonizome dataset CM4AI KOLF21J CRISPRi Gene Perturbation Atlas
Set type: gene perturbation
Association: gene-gene perturbation associations by differential expression of gene A following perturbation of gene B
Measurement: gene expression by RNA-seq
centromere protein B, 80kDa. This gene product is a highly conserved protein that facilitates centromere formation. It is a DNA-binding protein that is derived from transposases of the pogo DNA transposon family. It contains a helix-loop-helix DNA binding motif at the N-terminus, and a dimerization domain at the C-terminus. The DNA binding domain recognizes and binds a 17-bp sequence (CENP-B box) in the centromeric alpha satellite DNA. This protein is proposed to play an important role in the assembly of specific centromere structures in interphase nuclei and on mitotic chromosomes. It is also considered a major centromere autoantigen recognized by sera from patients with anti-centromere antibodies. [provided by RefSeq, Jul 2008] (NCBI Entrez Gene Database, 1059)

Increased expression (255):
AK8, PCDHGA7, SYNPO, OR10A2, SLC31A2, TTC16, MOB3C, SPX, ENPP3, NPIPB7, PTPN7, PPBP, FGFR3, CCDC13, SUN3, PTGER4, TMEM151A, TNFSF13, APOL6, NHLRC1, LIX1, RIPK4, HEY1, AHNAK2, CXorf58,
SOX21, IL17D, SLC25A34, LOC114841035, GJA5, FMO3, ARSH, CD68, UBA7, ZNF804B, OR2AJ1, GIMAP4, SPINT3, C1orf141, HPGD, SDR9C7, FAM81B, BFSP2, KIAA1755, GAD2, LGSN, ASB9, LDHC, RNF133, PTGS1,
CYLC1, TFF2, TAS2R10, TMEM184A, B3GNT6, NT5E, CRYGN, ZNF705G, LTK, EVPL, ABCB11, PLCXD3, PGA3, GJB4, SCN10A, NDRG1, HLF, ABCC9, SELPLG, PDE6C, NAPSA, DNAJC5G, HPR, TBX21, AMBP,
PCDHB12, PCDHB13, GGT5, PCDHA5, PCDHA7, ACOT1, LIPC, IL36G, CATSPERD, SCGN, HES5, HES4, SPDYC, ARMS2, PGLYRP2, KCNJ1, ARHGAP36, C7orf57, PCDHB6, OR1A1, PIWIL3, SCG2, SIGLECL1, ADGRE3, OR2A12,
DMBX1, IGFL2, PLIN1, TMEM176B, LRG1, DYNLT4, SLC6A12, CLEC4E, IRGM, BAHCC1, MUC13, VWA7, SLC2A7, MYMK, FBXL22, SERINC4, ADAM2, CNTF, CEBPE, ARR3, MPIG6B, H2BW2, ACP4, CAMK2A, TBC1D10C,
GLYATL1B, GREP1, CTXN2, SMIM45, IRF2-DT, ADAMTSL4-AS2, FAIM2, LINC02268, FAM151A, NPY2R, SMIM32, LY6S, MB, CCNI2, TCAP, TPPP3, HTR1B, SIGLEC11, VAV1, NT5C1B, CTSF, PNMA8C, BCL2L15, CSP2, WDR31,
HTD2, NPR3, RAB7B, LANCL3, CD300LF, ANGPTL5, TAS2R46, AANAT, SPDYE2B, MSANTD1, PADI6, ZNF396, SIM1, RDH16, MMRN1, PITX3, TCERG1L, LKAAEAR1, NEUROD2, CYP2E1, NLRP6, GALNT5, TGM6, GBP4, ATP6V0D2,
TTLL13, DMBT1, SLFN12L, IL12A, CIDEC, CMTM5, APOH, GP1BB, LRRC46, MAPK11, TBC1D28, ASAH2, KCNJ10, RNF224, FADS6, SLC7A4, PAGE2B, POU3F2, H2BC1, WDFY4, KCNK4, GLB1L, PLEKHG4, ATG4A, ATP6V1B2,
NCEH1, LTB4R, ASPSCR1, PACRGL, GSTO1, LEMD1, ABCG2, SYT4, CFAP119, RRP36, ASF1A, AKT3, NXF1, ZNF524, AZU1, CYP2C8, CEP295NL, MYH2, CEL, GMNC, AKAP5, ADAM8, PFN4, SAT2, SALL4,
CTSD, CYBRD1, LATS1, SUPT6H, CHODL, PLCD4, PSTPIP1, SCOC, LMBR1L, CAPZA2, SCN5A, AGMO, SURF6, CC2D2A, PRDX5, PCBD1, FBN2, NUCKS1, PEF1, DSCC1, CHMP4C, LPL, NUP214, C14orf93, EFHD1,
MISO1, IMPDH1, CYYR1, LRRTM1, TES

Decreased expression (112):
C3orf18, TMEM278, SLC7A10, DEFB131B, CA7, SPNS2, RGPD6, KYNU, BRICD5, HYPK, FAM216B, PRR22, RP1, PGM5, AGBL1, TMIGD2, CC2D2B, ASB14, GGTA1, FMO2, ACSL6, GJD3, FAM186A, GHRHR, LDHAL6A,
MEP1B, NOTO, NPAP1, APLN, CACNA1I, HSD3B7, HTR2B, EPHA10, TNNI3K, LIF, ALK, CISH, HHAT, STAB1, HS3ST1, SAMSN1, CSPG4, FBP1, RAB40A, FZD9, OPN1SW, ACADVL, TMEM102, FAM13A, APOBEC3D,
RNF5, RPS25, ASH1L, PJA1, DCHS2, RNF207, JPT2, TTLL4, BRD9, ATP11A, CA5B, BORCS7, SLC22A23, CENPB, GOLGB1, GRHL1, ACCS, ZNF239, UBQLN2, MPPE1, SRA1, TTC39C, USHBP1, RAB27B, ARHGEF6,
C1orf198, GPR158, PIKFYVE, INPP4B, LIG4, TCTN2, LDLRAD2, ADAMTS2, SARDH, PSMD8, EIF2B2, HACD1, SOCS6, TSNARE1, SPR, RNF11, CGNL1, RNF216, HCFC2, TRAF1, SERPINI1, NAP1L5, CNEP1R1, PKNOX1, TERF2IP,
KPNB1, CTF1, KLK8, NAA30, ESR2, PHF2, H2AC11, CDC42EP5, SUPV3L1, HSF2BP, HINFP, PCTP
